Organism: Homo sapiens
Source: Enrichr library RNAseq Automatic GEO Signatures Human
Set type: genes differentially expressed between conditions of a GEO RNA-seq study

Up-regulated or higher (250):
CSPG4, NFATC2, NPBWR1, CCDC33, SLCO4A1, LIPM, PPP1R1C, PRR29, KCNN4, KCNK15, RP11-552F3.12, TUBAL3, SP9, SCARA5, CLDN3, GALNT6, IGFBP5, SUSD1, FAM110C, APOC1, SOAT2, CFAP57, MSH5-SAPCD1, AK5, RDM1,
NPIPA7, CYB561, ARSI, FBXW10, CD22, SLC45A3, CDH11, CRISP3, CACNG6, MDK, RHOU, FPGT-TNNI3K, SEMA3F, TVP23C-CDRT4, LTBP4, NR5A2, FLG, CCN5, FKBP11, GATA3, JAK3, EVC2, RP11-697E2.6, DLX1, FAM187A,
MMP2, SMIM5, CTAGE7P, FRMD4B, C8orf74, FAM43B, SBK3, CTD-2116N17.1, SH2D2A, MANSC4, ARHGAP20, DGKA, PDE2A, LRP5L, RASSF10, AC011330.5, GATA5, PGCKA1, IL1RAPL1, IGFL1P1, KRT222, UCP2, RIMBP3B, RHBDL2, PSG1,
KIRREL3, EHD3, ADAM22, PALM3, SEMA3B, RASA4, FGF9, THY1, CT62, VANGL2, SYT1, CXXC4, CHRNB4, CYP27C1, ABCA4, AC013264.1, PCDH7, SNCG, EVA1C, FAM133A, SLC2A12, PTPRH, HRH4, ANKRD22, ASGR1,
PLA2G7, NDNF, SH3BP1, ICAM5, CAMK4, NR0B1, SPOCK3, RGL3, ITGA2B, MSX2, ANO4, H2AC18, IFI30, RNF128, PRSS3, TMC8, GALNT5, ANXA10, GOLGA7B, NRG2, COL3A1, NR1D1, DHRS9, ADGRE1, PCDH1,
RP11-729L2.2, ZNF704, CFAP43, SYTL3, FCN3, STON1, SLC35F3, RP11-123K3.4, LRRC4B, CIMIP2C, RUNDC3B, NOTUM, GPR68, TCN1, TPI1P2, C1QL4, MC1R, PIANP, OAF, CYP39A1, MAGEB6, SULT1A4, ALOX5, KCNH3, OVOS2P,
GJB3, RP11-474G23.1, BEGAIN, LYPD3, AXIN2, KCTD19, BCHE, ENO3, FOXRED1, MMP16, KRTAP9-12P, RAPGEF5, PADI3, KCNU1, HSFX1, MPP1, EPOR, MMP28, ID2, ARC, NKAIN3, NOX5, EPS8L3, TNNI3, CDK18,
TRPV2, WNT5A, GREM2, CTD-2021K4.1, SSPOP, SYBU, CDH6, NTSR1, KDELR3, PSMC1P1, ITGA4, TEF, ISLR, DNAAF3, GALNT9, OPRL1, ONECUT3, ETV4, EOMES, VWA7, C10orf55, TCF21, ZBTB7C, CRABP2, DCLK1,
KIF5A, HSPE1-MOB4, AFAP1L2, IGFBP6, CAND2, GSTM3, LDHD, ADIRF, LIMA1, CDC25C, DGAT2, TTYH2, ABCB1, NSUN7, KRT32, RCAN2, PADI1, MAP7D2, GKN2, FRMPD3, SORBS1, TINCR, DNM1P47, STRA13, SFRP5,
GATA2, C20orf96, IGFBP2, MYH15, ELN, CAPG, GASK1B, GPR162, PDE7B, CCDC74B, HTR1F, CA2, MYZAP, NACAD, UQCRFS1P1, TSPAN5, TMCC3, ANXA6, PLAT, FMC1-LUC7L2, CD83, RP11-529K1.3, AC090094.1, DNM3, ENPP4

Down-regulated or lower (250):
AC007326.1, AC243687.1, ACTG2, ADAMTS12, ADGRL2, AMPH, ANXA8, AP000769.1, APBB1IP, AQP9, AR, ARX, ATP6V1G2-DDX39B, BAAT, BARX1, BDKRB2, BIRC3, BMP2, BMS1P10, C1orf116, C2orf15, C4BPA, C5, CACNA1D, CACNA1H,
CACNG4, CADPS2, CALHM2, CCND3, CCR7, CD40, CDH2, CDK6, CES1, CFAP221, CFAP251, CGNL1, CIDEC, CLEC2B, COL12A1, COL28A1, COL4A3, COL4A4, CP, CSF1, CTD-2369P2.12, CTTNBP2, CUX2, CYB5R4, DASS-161H22.6,
DCBLD1, DCHS2, DNAH11, DNAJC15, DNER, DUSP16, DUSP5, DUSP8, EBF3, EFNB2, EGR1, EGR2, ELANE, EML5, ENOX1, ENTREP1, EPAS1, ERRFI1, F13B, F2, FAAH2, FFAR2, FGA, FGB, FGD4,
FGF12, FGL1, FKBP5, FOSB, FOXN4, FST, GALNT17, GBGT1, GCSHP5, GGT4P, GLP2R, GOPC, GPC6, GPNMB, GPR27, GPR37, GRIN2B, GXYLT2, HACD4, HES1, HGD, HLF, HNF1A, HNF4A, HNRNPA1P33,
HOXD10, HYDIN, IDS, IGF2, IGFN1, IL1R2, INHBB, IRS2, ISYNA1, ITGA1, ITGAV, ITIH2, ITIH5, JCAD, KCNJ16, KCNJ2, KCNQ5, KLHL4, LIMCH1, LNPK, LRIG1, LRRCC1, LYPD6, MAP3K8, MINAR1,
MMP3, MT-ATP6, MT-ND1, MT-ND2, MT-ND4, MT1A, MTATP6P1, MTND5P11, MYL2, NAMPTP1, NDN, NEBL, NR3C2, NRXN3, OVGP1, PALS2, PARP8, PCDH10, PCDHA1, PDE3A, PHACTR1, PIEZO2, PIGR, PLD5, PPARGC1A,
PPFIBP2, PRDM16, PRG4, PRICKLE1, PRICKLE2, PRR34, PTGER4, PTP4A1, PTPRD, PTPRO, PXDNL, RAG1, RAP1GAP2, RASGRF2, RASGRP1, REEP1, RIOK3, RNF144B, RP11-274B21.3, RP11-35N6.6, RP11-64B16.2, RP11-74M13.4, RP11-849F2.7, RPL23AP7, RSPO3,
RTN4RL1, S1PR3, SCN9A, SCUBE2, SDC2, SEL1L3, SELENBP1, SEPTIN4, SGCA, SLC22A3, SLC23A1, SLC26A2, SLC26A9, SLC40A1, SLC43A3, SLC46A3, SLC4A4, SLC5A9, SLC7A2, SLC7A5, SLC7A7, SLPI, SMOC1, SNAP25, SNAP91,
SNTB1, SOX2, ST3GAL1, STAT1, STAT4, STS, SVEP1, SYK, SYT14, SYT15, TAFA5, TAPT1, TENM4, TFCP2L1, TG, TGFB2, TGFBR1, TIGD7, TLR2, TMEM178B, TMEM212, TMEM98, TNS4, TREM1, TRIM29,
TRPA1, TTC9, UGT1A3, UGT1A9, UGT2A3, UGT2B7, VIL1, ZFP82, ZNF22, ZNF256, ZNF420, ZNF423, ZNF432, ZNF470, ZNF568, ZNF569, ZNF583, ZNF585A, ZNF616, ZNF738, ZNF813, ZNF816, ZNF829, ZNF850, ZSCAN18

Gene set: Abraxane Nanoparticle Formulation Up-Regulation GSE56742 1
Study: GSE56742
